# CPC002 HCC515 24H-pd 198306-10.0

Organism: Homo sapiens
Source: Enrichr library LINCS L1000 Chem Pert
Set type: genes differentially expressed after treatment with a drug or compound
Resource: https://clue.io/

Up-regulated or higher (110):
ACKR4, ADA, ADCYAP1, ADH1B, AGBL2, AGFG2, AKR1C2, ALOX5AP, AP3B1, ARHGAP44, ARID1A, ARID5A, ASRGL1, BUB1, C5, CALM1, CAV2, CBLL1, CCDC25, CCHCR1, CCL25, CCP110, CDKL1, CELSR3, CFH,
CFLAR, CHCHD7, CHEK2, COPS7A, CROCC, CUL5, CYB5A, CYP1A2, DAG1, DAPK1, DCAF10, DDX23, DDX6, DENND2D, DGLUCY, DIO3, DMRT1, DNAJB1, DNMT3L, DPM2, DTL, ECEL1, EDEM3, EEF1D, EIF3A,
EPOR, ESR2, ETV6, EXOSC8, EZH1, FABP1, FAM53C, FDFT1, FOXE1, FSCN1, GCFC2, GDI2, GTSE1, GULP1, H1-10, HBB, HDAC5, HFE, HK1, HMGN4, HPRT1, HS2ST1, IGHM, IMPDH1, INF2,
ING1, JUN, KLHDC2, LINC03124, LMO4, LSM14A, MAIP1, MNAT1, MPC2, NQO2, OLFML2B, PACSIN3, PCDH1, PCK2, PKP3, PNKP, POLD4, POLE2, PPID, PRKAG2, PTK2B, RALBP1, RASGRF1, RGS5, RHOV,
RPL18, SDHAF3, STXBP2, SYNGR3, THAP11, TIGAR, TRAPPC3, TRIM13, VWA7, WIPI1

Down-regulated or lower (208):
ABCC5 ABCC8 ACAD8 ACOT7 ACTB ACTR5 ADAM23 ADAMTS7 ADAMTS9 ADCY1 ADGRA2 ADGRE3 ADRB2 AHCYL2 AKR1C1 ALAD ALOX12 ALOX12B ALOX5 ALX3 AMACR AMD1 AMH ANAPC5 ANKRD12
AP1M2 APAF1 APOA1 AQP1 AQP7 ARAP3 ARF6 ARFGEF2 ARHGAP19 ARHGAP22 ARHGAP26 ARL1 ARMC8 ARPC2 ARSD ASB1 ASB8 ASNS ASTN1 ATP5MJ ATP8B4 ATP9A AURKA BACH1 BCAT1
BCL2 BCL2L10 BCL6 BDH2 BHLHE40 BICD2 CA4 CACNG1 CACYBP CAD CALU CARMIL1 CCL5 CD163 CD164 CD36 CD47 CD6 CD68 CDC16 CDC40 CDC42EP4 CDKL5 CEP85 CES3
CHD9 CHP2 CLCN4 CLOCK CMAS CNOT4 COL4A3 COL5A1 COMMD8 COMT COX5B CPNE6 CRK CSPP1 CTRL CTSE CXCL1 CYLD CYP2C9 CYP51A1 DAXX DBN1 DCAKD DDR1 DDX27
DDX5 DEGS1 DIRAS3 DNPH1 DOT1L DPY19L2P2 DTNB DUSP3 DYNC1H1 EED EGFR EHMT1 EIF4EBP1 ERBB2 FAM13A FAM149A FAM149B1 FGFR1 FGFR2 FOLH1 FUBP1 FXYD3 FXYD7 GABRG2 GABRR2
GAS7 GDF2 GFI1B GK GML GPATCH1 GPRASP3 GPX7 GTF3C2 GUCY1A2 H2AC4 H2AC6 H2AC8 HADHA HDAC6 HES1 HFE HLA-DMA HNRNPC HNRNPH3 HOXC4 HS6ST1 IFNA14 IGFBP6 IKBKE
IL1R1 IL27RA IMPG1 IPO9 ITGB5 ITIH4 JMJD6 JMJD7 KDELR2 KNOP1 KRT19P2 LAGE3 LAMB4 LINC01565 LSR MACF1 MBTPS1 MRM2 NR0B1 NR0B2 NR3C1 NTRK2 ODAD2 OXCT1 PAFAH1B3
PCM1 PIGH PIP4K2B PLEKHH3 PPP1R13B PPWD1 PRKCI PRPF18 PSME2 PSMG1 PTPN21 PTPRC PUS7L PVR PXN RAB31 RBM6 RPL39L SACK1E SH3BP5 SLC37A4 SMNDC1 SMYD3 SNHG20 SOX4
STAT5B TGFBR2 TIMM17B TLE1 TRAM2 TSPAN3 XBP1 ZC2HC1C
